dicloxacillin-6666
Homo sapiens, Harmonizome dataset CMAP Signatures of Differentially Expressed Genes for Small Molecules

Set type: small molecule perturbation
Association: gene-small molecule associations by differential expression of gene following small molecule perturbation
Measurement: gene expression by microarray

Increased expression (95):
- KCNAB1 (potassium voltage-gated channel subfamily A regulatory beta subunit 1)
- MSR1 (macrophage scavenger receptor 1)
- RAB3D (RAB3D, member RAS oncogene family)
- PAX5 (paired box 5)
- CEACAM1 (CEA cell adhesion molecule 1)
- KCNN1 (potassium calcium-activated channel subfamily N member 1)
- NIPAL2 (NIPA like domain containing 2)
- HDAC6 (histone deacetylase 6)
- SCAND2P (SCAN domain containing 2 pseudogene)
- RAG1 (recombination activating 1)
- RECQL5 (RecQ like helicase 5)
- PPIL2 (peptidylprolyl isomerase like 2)
- TAS2R1 (taste 2 receptor member 1)
- ANP32A-IT1 (ANP32A intronic transcript 1)
- RASA3 (RAS p21 protein activator 3)
- HABP4 (hyaluronan binding protein 4)
- OGA (O-GlcNAcase)
- FRMD8 (FERM domain containing 8)
- IGLL3P (immunoglobulin lambda like polypeptide 3, pseudogene)
- NFKBIL1 (NFKB inhibitor like 1)
- CEP135 (centrosomal protein 135)
- KYNU (kynureninase)
- COBL (cordon-bleu WH2 repeat protein)
- CEACAM3 (CEA cell adhesion molecule 3)
- PBXIP1 (PBX homeobox interacting protein 1)
- RB1 (RB transcriptional corepressor 1)
- SYDE1 (synapse defective Rho GTPase activating protein 1)
- RPL13 (ribosomal protein L13)
- INHA (inhibin subunit alpha)
- PRKCQ (protein kinase C theta)
- SYT5 (synaptotagmin 5)
- CYP1A1 (cytochrome P450 family 1 subfamily A member 1)
- FCN1 (ficolin 1)
- HTR1B (5-hydroxytryptamine receptor 1B)
- PTPN22 (protein tyrosine phosphatase non-receptor type 22)
- LAT2 (linker for activation of T cells family member 2)
- PIK3IP1 (phosphoinositide-3-kinase interacting protein 1)
- ARID3A (AT-rich interaction domain 3A)
- FBXO40 (F-box protein 40)
- VGLL3 (vestigial like family member 3)
- NR2E3 (nuclear receptor subfamily 2 group E member 3)
- PDE4DIP (phosphodiesterase 4D interacting protein)
- ITGAX (integrin subunit alpha X)
- PPP1R14D (protein phosphatase 1 regulatory inhibitor subunit 14D)
- MRTFA (myocardin related transcription factor A)
- PPP2R5A (protein phosphatase 2 regulatory subunit B'alpha)
- GON4L (gon-4 like)
- YWHAH-AS1 (YWHAH antisense RNA 1)
- HTR3A (5-hydroxytryptamine receptor 3A)
- TBX5 (T-box transcription factor 5)
- LRRC17 (leucine rich repeat containing 17)
- SLC24A1 (solute carrier family 24 member 1)
- PKP1 (plakophilin 1)
- FLOT1 (flotillin 1)
- GPLD1 (glycosylphosphatidylinositol specific phospholipase D1)
- UBXN1 (UBX domain protein 1)
- MTCP1 (mature T cell proliferation 1)
- SWAP70 (switching B cell complex subunit SWAP70)
- ZNF334 (zinc finger protein 334)
- SMR3A (submaxillary gland androgen regulated protein 3A)
- MYO9B (myosin IXB)
- CD58 (CD58 molecule)
- SLC11A1 (solute carrier family 11 member 1)
- ATP10B (ATPase phospholipid transporting 10B (putative))
- DHX34 (DExH-box helicase 34)
- MAP3K13 (mitogen-activated protein kinase kinase kinase 13)
- CEP162 (centrosomal protein 162)
- HTR1F (5-hydroxytryptamine receptor 1F)
- F2RL2 (coagulation factor II thrombin receptor like 2)
- TCF3 (transcription factor 3)
- NOX1 (NADPH oxidase 1)
- TEF (TEF transcription factor, PAR bZIP family member)
- BMPR1B (bone morphogenetic protein receptor type 1B)
- IL5RA (interleukin 5 receptor subunit alpha)
- GNAO1 (G protein subunit alpha o1)
- MYH3 (myosin heavy chain 3)
- GPR15 (G protein-coupled receptor 15)
- HROB (homologous recombination factor with OB-fold)
- DCSTAMP (dendrocyte expressed seven transmembrane protein)
- ZNF609 (zinc finger protein 609)
- RASGRF1 (Ras protein specific guanine nucleotide releasing factor 1)
- MAGI2 (membrane associated guanylate kinase, WW and PDZ domain containing 2)
- SIRT4 (sirtuin 4)
- SLITRK3 (SLIT and NTRK like family member 3)
- KCNMA1 (potassium calcium-activated channel subfamily M alpha 1)
- PDE7B (phosphodiesterase 7B)
- SLC22A1 (solute carrier family 22 member 1)
- KALRN (kalirin RhoGEF kinase)
- ANGEL2 (angel homolog 2)
- PAPPA2 (pappalysin 2)
- PPIAL4A (peptidylprolyl isomerase A like 4A)
- PLAAT2 (phospholipase A and acyltransferase 2)
- PAX2 (paired box 2)
- OXCT2 (3-oxoacid CoA-transferase 2)
- TRPM3 (transient receptor potential cation channel subfamily M member 3)

Decreased expression (97):
SOBP, ZNF667, TTLL1, OR2F1, ZNF234, CYP2B7P, PXMP4, RPGRIP1L, ZBTB33, GRTP1, TLR2, PPP2R3B, PKD1L1-AS1, KIAA0319L, BAAT, CYP2J2, EFNA3, ISL1, ITGB7, OR7E47P, SLC41A3, POMT2, IQSEC2, MAP3K7CL, TRAIP,
SAMSN1, FGF23, NLK, ABHD8, PLEKHF1, DDX31, SERPINB2, SCEL, HOXC8, STAG3, POLR1HASP, CAPN5, IREB2, ARHGEF1, SPINK5, PHKG2, IL36RN, MTA2, GNG4, SLC5A5, H3C3, TUT1, H2AC13, SLC16A10, HLA-DMB,
CD74, NPHS2, PSORS1C1, RUSC2, CPEB1, MTSS2, MNX1, ADAM23, KRT20, CINP, CENPO, NYNRIN, TNFSF9, TGFBI, SIRT6, HOOK1, TENM1, MMP3, ZCWPW1, SLC9A2, PLAC8, SULT2B1, SLC9A8, PID1, PLXNB3,
DDX6, PRKACG, NIPSNAP3B, DTX2, RNF2, DSPP, AGMAT, ATAT1, VEZT, HERC3, SYNGR3, SIX3, ZNF358, TPRA1, EN1, LMO7, WDR91, PTGES2, ANKRD2, OSR2, FBRS, SAMD9
